Gene list: SARS-CoV MA15_Day2-PFU-10^2_None_GSE33266
Species: Homo sapiens
Database: Harmonizome dataset GEO Signatures of Differentially Expressed Genes for Viral Infections
Study: GSE33266
Link: http://www.ncbi.nlm.nih.gov/geo/query/acc.cgi?acc=GSE33266
Set type: virus perturbation
Association: gene-virus associations by differential expression of gene following viral infection
Measurement: gene expression by microarray

Increased expression (300):
SOX6, MEP1A, IL38, TP53BP1, CNIH3, SCRN3, SACK1F, AKAP8L, PCK1, MAU2, PSMA4, HSPA8, VSIG4, SNX7, PEX2, TRIM8, PLEKHF2, CCDC86, MRPS14, FGF18, NKAIN4, BMPR1B, STK24, ZMIZ1, SAMD15,
IFT54, SLC1A4, FAM81A, AAMDC, LENG8, TOP6BL, TMEM187, ADISSP, HSPA14, ZBED1, IGHD, PILRA, FAM25C, MED26, COL4A3, TIPIN, GIP, CRTC1, GRN, DACT2, RAD17, CREB3L4, L1CAM, L3MBTL4, RGL2,
CRYBB3, LRRC8A, HSPB8, STX17, ANKRD12, CBY1, COX6B2, ATL1, AP4B1, CLASP2, RAB9B, HHEX, C1QTNF5, RHD, TSPAN13, ADAM32, CAMK1D, MMP8, PHKG1, NUDT5, SHISA3, TRAF3, DUSP5, CD99P1, SOX13,
GTSF1, KCNIP4, LOC100288152, GAA, NPDC1, C1QTNF9B, KCNJ16, CDC42EP5, LOC728392, FAM110A, SLC22A4, MNS1, MMP19, CENPM, FAM78B, SPATA13, PCGF2, ZNF710, MMP2, LILRA4, TIMM9, FABP4, NUDT18, CDC73, SLC2A6,
CLEC12A, OCEL1, CD40, ARL14EP, LGALS3BP, CCN5, RSL24D1, ZNF775, USO1, DDX56, TM9SF1, PNPLA3, LOC729506, SPRY1, C1R, SCAMP5, ADGRL4, LFNG, LIMCH1, HSPD1, UBAP2, ABCC3, RAB40C, ZNF835, ZNF544,
HTT, NXPH4, ATP6V1H, LIN7B, SMYD3, PSG1, EPC2, MLF2, SH2B2, CIRSR, EPHX2, RPS29, FBXL21P, S100A10, IFNW1, TRIM50, CLSTN2, MYT1, PLD2, KCNJ2, CIMIP6, EMC10, TMEM39A, GDI2, SNX8,
CENPVL1, BAIAP2, UBE2U, FCGR2B, P2RX6, ASNS, FLJ11292, ITGA11, FAM41C, PROM2, CDK5R1, MOSPD2, SYT10, RABGEF1, CBX3P2, ZNF711, LOC345576, TFDP1, RNF181, SLC28A2, ZNF2, SLC44A3, ZNF440, METTL2A, ETF1,
SLC16A4, TCEANC2, SRSF9, ZIC4, CPS1, CUL4A, SLITRK3, ZNF408, SWSAP1, CAMKK2, KCNA2, DNAJC19, TULP2, MDGA1, DOCK11, FASN, RNPC3, BEND6, GABRA2, HSPB3, MKNK2, CABP1, POMT1, KPNA3, ECHDC2,
ZBTB32, UTF1, ASZ1, DTX3L, NHERF2, MLX, POLE4, ATP6V1G3, CALR3, TBC1D10C, OR10H3, SLC49A4, TRAM2, ZDHHC2, UBQLN4, NDUFB9, SMPDL3B, DNAJC18, NPHS2, NDNF, SMU1, LRPAP1, MRPL44, ZNF235, DOT1L,
TYR, HAAO, COX16, MRPL48, TEKTL1, ERCC6, AOPEP, MCOLN1, PMEPA1, CYP11A1, ZXDB, APOBEC3C, ERBB4, RBX1, ZNF568, MCF2L, PTPN7, UPK1A, RILPL2, RCBTB1, ALPK2, C1QBP, GPX5, CARF, MORC1,
SSRP1, GEMIN6, PGAM5, LRRC52, LIG3, PDIA6, ESCO2, TOMM34, ENPP7, ADAM7, STON2, GSTCD, CLTB, MRPS6, ZNF599, BAZ2B, PARM1, CFAP107, KCND3, DUS1L, REG4, DNASE1, CCDC90B, RPS3A, ACTR6,
PPP1CA, ATG14, H2AC12, CCDC47, SYTL3, MEOX2, RALGAPA1, ITFG2, KDM3A, SNAPIN, CTBS, STATH, EAF1, TMEM216, C8orf82, WDR75, SYTL1, XTBD1, ZC3H13, RBMY1A1, ZBTB11, TREX1, DCDC1, PIK3CB, EFL1

Decreased expression (300):
PTPRQ, PLAU, ALDH1L2, TMEM59L, TAF7L, COQ6, MTX1, H1-6, MGAT5B, PIGL, POLR3G, NGEF, ANGPTL1, SLC28A1, POLR1HASP, BCL2L14, TRDN, C4A, TNFSF9, FHL2, USF1, STOML1, WDR20, SIGLEC6, TUBA3E,
SSBP1, HES6, PRPF38A, UBXN11, CA12, SULT1C4, PHACTR3, PAQR6, BTC, OOEP, TNP1, FSD1, RAD52, TBC1D5, CYREN, LYRM1, CA13, TLE2, HES2, SIGLEC12, PFKFB1, GNE, CES5A, ATP6AP1L, XIRP2,
DOCK6, ZFAND1, SELENOH, STYXL1, CA7, FIZ1, PGLYRP1, LOC646708, SUGT1P3, ANK2, ARHGAP24, TUBB2A, AMIGO1, AGXT, ACTC1, AKAP3, CIMAP1C, PDCD1LG2, SIRPB1, PLA2G4A, EIF2B1, ANKRD62, UBE2L6, VCY, SEMA3G,
NIPAL1, CDK17, METAP1, TTC1, C3, SEC23IP, SULT1A2, CSPP1, BLNK, RIOX2, PPP2R2B, ATP2C2, C8B, SNX13, DLEU7, SLC1A7, PATL2, RAC1, KIAA0930, ADSL, KCNJ5, TGDS, DACH2, CAPN10, CCNJ,
ENG, KCNQ1, CERK, SLC25A34, DSTN, NCOA1, S100P, TBX5-AS1, CCDC182, PTGES3, LETMD1, SLC1A5, GADD45G, ZNF768, FOXR2, C1GALT1C1, GRAP, LUZP2, C10orf105, ACTL9, LRCH4, DCST1, METAP1D, DSG2, SH3GLB1,
NDUFA13, ID3, KIRREL2, SORL1, SMPD1, PSMC3IP, CDH24, UBE2R2, RNASEH2C, NYNRIN, ARID3A, UBTF, SYCE1, HBB, ERN1, APTX, ADGRA1, NUP210, RPL24, TSPAN17, LAMC2, PHLDB1, TBX10, GKN1, TCEAL8,
ISLR2, CXCL10, MVK, ATRN, DMRT3, FASTKD5, STAG2, STAC3, TRAT1, SPMAP2, YME1L1, EIF3C, UPP1, TTPAL, GALNS, OR10G7, ITPRIP, PIK3R2, ARID1B, NUDT22, QNG1, TRMT6, DNAJC24, CA5BP1, CCNG1,
TOB2, GTF3C4, TMEM52, NME6, AGT, FSTL3, SURF6, CHCHD10, OR2T1, DDX11, ATP5F1C, C10orf62, TMEM71, KCNC3, LGALS1, TMEM68, PITPNB, SGCE, CTRC, NKX2-4, RPS27L, ADAM29, LHFPL3-AS2, SPIC, KRTAP4-9,
EBF3, MAN1A1, NPR1, TMC4, ZBED4, TMEM92, BYSL, PTGS1, NFYB, COMMD3, NAGLU, SARS1, NAT10, RHOC, HCST, DUXAP10, TRMU, BPIFC, CCDC106, CYFIP1, STEAP3, PKDREJ, GSTO1, ANP32B, ZNF45,
ZNF365, KRTAP3-1, UBA5, RAMP3, ASPA, RGS22, CHST3, KRT33B, GDF9, KIAA1958, CHMP1A, SLC35B1, WAC, KCTD17, FEZ2, RAET1E, ARHGAP32, TMEM204, PPP3R1, ADIPOR2, N4BP1, SNX3, CTRL, TIPARP, PAX5,
DDX52, ATXN7L2, TCERG1L, NDUFA5, GRSF1, SNHG5, KCNN2, RPL14, HMX3, SENP6, RFX7, EDARADD, PUS10, RNPS1, RHOB, RPL13AP3, VDAC1, ARL6IP4, HAND1, CPNE7, CENPV, DENND4A, TIMM8B, ARF5, H2BC5,
BCAR1, MAGEA3, CCP110, GPR132, KLRK1, MN1, GRM5, MAN2B2, ERVV-1, ORC6, IFT25, FHOD1, SP5, SLCO2B1, DMKN, PLEKHG3, TSSK1B, CLEC12B, GINS2, OR1D2, DCTD, MARCHF2, LOC100130078, MAP3K2, ANOS1
